# Tranexamic Acid-2000 mg/kg in CMC-Rat-Heart-3d

Organism: Rattus norvegicus
Source: Enrichr library DrugMatrix
Set type: genes differentially expressed in rat or human cells and tissues after a compound
Resource: https://ntp.niehs.nih.gov/drugmatrix/

Up-regulated or higher (300):
Abhd8, Abi3bp, Abra, Acadm, Ackr3, Acta1, Actn2, Adora3, Adprs, Afg3l2, Ak3, Akr1a1, Akr1b1, Akr1c14, Akt1, Akt2, Alas1, Anapc5, Ankmy2, Anxa1, Apln, Apoo, Arf5, Asxl1, Atf3,
Atp5f1d, Atp5mc1, Atp5mc3, Atp5pb, Atp5po, Bhlhe41, Bmp1, Bola1, Bri3, Bsg, Btg2, C19h1orf198, C1qc, Calm3, Canx, Casq1, Casq2, Cav1, Cavin1, Cavin3, Ccl2, Ccng1, Cd36, Cd48, Cd63,
Cdc50a, Cdk1, Cdk19, Cdkn2c, Cebpd, Cep170, Cert1, Cfl1, Chchd3, Chd4, Chkb, Clic2, Clic5, Cma1, Cmpk1, Col4a1, Col5a1, Col5a3, Col6a3, Copa, Copb2, Cops4, Cops9, Copz2, Coq10a,
Cpt2, Cryab, Csrp1, Cstb, Ctla2a, Cxxc5, Cycs, Dapk1, Ddx54, Decr1, Dennd5a, Depp1, Dlat, Dlc1, Dnpep, Dohh, Eef2, Egln1, Egr1, Ehd2, Eif4a1, Eif5, Enc1, Ets1, Fam111a,
Fblim1, Fbxw11, Fgf9, Fhl1, Fkbp1a, Fmnl3, Fos, Fstl1, Fth1, Gadd45a, Gask1b, Gclm, Gda, Gdi2, Glod5, Grpel1, Gsta2, Gypc, Hadh, Hadhb, Hfe, Hipk1, Hmga2, Hmgb2, Hmox1,
Hnrnpa1, Hprt1, Hrg, Htra1, Id3, Idh3g, Ier2, Il2rg, Inha, Inhbe, Junb, Kat2b, Kcnj8, Kdelr1, Kifc1, Klc1, Klf4, Pnp, Kmt5c, Laptm4b, Ldha, Ldhal1, Lhcgr, Lmcd1, Loxl1,
Lrpprc, Ltbp4, Lum, Macrod1, Man1c1, Marchf6, Mdh2, Med1, Mfap5, Micos10, Mif, Mmp2, Mpc1, Mrpl17, Mrpl42, Mrpl53, Mrps23, Mrps25, Mxd4, Myadm, Mybpc3, Myh9, Napg, Ndel1, Ndfip1,
Ndrg4, Ndufa10l1, Ndufa5, Ndufs7, Nedd4, Nid2, Nlgn2, Nme2, Npc2, Npepl1, Npm1, Nrep, Nt5e, Ntmt1, P4hb, Parl, Pcbp4, Pcsk6, Pdk4, Pdlim1, Pecam1, Pecr, Penk, Pgs1, Phb2,
Pitpnb, Pld2, Plekha1, Plin3, Plk2, Plpp7, Pmp22, Pmpca, Pnpla2, Pnrc2, Popdc2, Postn, Ppif, Ppm1f, Ppp1cb, Ppp2ca, Prc1, Prdx1, Psma1, Psmb7, Psmd3, Psme1, Ptgr2, Ptpa, Rack1,
Rbp1, Resf1, Rhoc, Rnasek, Rock2, Rpl10, Rps11, Rps15, Rps19, Rrad, Rtl8a, Rtn1, S100a4, Schip1, Scn1b, Scn4a, Scn7a, Scrn2, Sdcbp, Sec22b, Selenop, Selenow, Sephs1, Sft2d1, Slc25a3,
Slc25a4, Slc2a4, Slc6a8, Smim7, Snw1, Snx3, Sod2, Sorbs2, Spry1, Srgn, Srsf11, Srsf5, Stk38, Stmn1, Sult1c2a, Tacr1, Tagln2, Tarbp2, Tcp1, Tfrc, Tgm2, Thbs4, Timm13, Timm23, Tmed2,
Tmem212, Tmem38a, Tmem50b, Tmem65, Tnni3, Tob2, Tpm4, Tpt1, Trim72, Tspan12, Ttc19, Tuba1b, Tubb5, Ubr5, Uqcrc2, Utp3, Vegfa, Vps25, Vps29, Vps51, Wbp2, Xirp1, Ywhah, Zfp36, Zfx

Down-regulated or lower (300):
Parp16 Txn1 Mlycd Prph Son Puf60 Gja1 RT1-DMb Uqcrh Ppp2cb Araf Snrnp27 Pts Cdc5l Sh3bgr Ibsp Prdx2 Tmem126a Psmd13 Tspan3 Tcp11l2 Cisd3 Gabarap Swi5 Zfand6
Bpgm Slc25a20 Ptp4a3 Pgap6 Cs Ubl3 Doc2g Khk St3gal6 Gpc1 Uxt Rbm39 Gnb1 Cidea Cox10 Prcc Lias Mgat3 Pcsk7 Pdia3 Rnf10 Cr1l G0s2 Hbs1l Rps3a
Naxe Mrps24 Cox6a2 Ppp1r3c Nexn Crat Trak2 Ndufa3 Alas2 Fads3 Tmcc2 Slc35f5 Vegfb Ctsf Ndufs2 Tpd52l1 Ndufb7 Tpm1 Clu Rpp30 Csde1 Cd74 Ca14 Rpl29 St3gal5
Hddc3 Ube2g1 Amfr Myh11 Vdac3 Txlnb Chst10 Psmc2 Mrps16 Mmp14 Kmt2b Mypn Lypla2 Tpm2 Bag6 Mgp Rps6 Pxmp4 Fhl2 Phospho1 Pgm2 Cox7a2l Sparcl1 Ywhag Spop
Pacc1 Chpt1 Park7 Acadl Ran Ndufb10 Lamp1 Manf Rbbp7 LOC100125365 Gpx3 Arid2 Churc1 Kansl2 Zfp180 Mrpl16 Tmem147 Pln Etfb Mrpl41 Itga7 Srrm2 Kcnt1 Clpx Ckm
Bnip3l Sypl1 Bzw2 Mylk3 Rps20 Pkig Babam2 Dsp Auh Hspb6 Ivd Cnn1 Ndufb11 Msh2 Dst Fbxo9 Palm2akap2 Plpp3 Pfdn5 Tmem134 C1qbp Atp5f1c Ppp3ca Mrpl27 Ndufs6
Ucp1 Acat1 Plaat3 Mbd3 Cul3 Eef1g Txnip Psmb3 Nipsnap1 Timm10 Hspb3 Zfp330 Bag2 Fam120a Ccnd2 Ugp2 Sparc Nnat Mrps14 Ybx3 Rps8 Ddi2 Pdk2 Mrps35 Psma4
Actr10 Cipc Tns1 Vim Armcx2 Sar1b Cbx6 Cisd1 Cox17 Aph1a Dynll1 Dcn Hopx Ctbp1 Gatad2b Acads Mlip Pgam1 Hmgn3 Atp1b1 Use1 Qki Sod1 Coa5 Luc7l2
Cox7b Cox8b Mrfap1 Acox1 Timm44 Mat2b Odc1 Msl3 Bach1 Pabir1 Smad5 Mrps33 Rpl39 Sorbs1 Pth2r Ndufb5 Pmvk Arl6ip5 Bckdhb Rpl32 Sdhb Tcf4 Igfbp6 Smpd1 Sert1
Adprhl1 Pdlim3 Dkk3 Plekhf1 Ddx6 Mrpl45 Irf2bpl Cpt1b Ndufv2 Ndufb8 Samm50 Myl3 Anxa5 Ndufaf8 Flna Urod Pklr Sts Ybx1 Hspa5 Ldb3 RT1-Da Bag3 Chordc1 Rnase4
Sptbn1 Wsb2 Lsm5 Ca3 Cox18 Tprg1l Eci3 Cdc42 Immt Kank1 Apoe Hibadh Acaa2 Ciapin1 Ddx27 Mrpl21 Rps17 Eln Ptpn11 Cand2 Rsad2 Msrb1 Ldhb Tmem204 Ehd1
Napa Lmod2 LOC690109 Rpl35a Eif2s1 Sdhd Mag Mdh1 Aopep Optn Echs1 Tle5 Hspb7 Phpt1 C13h1orf115 Arhgap21 Fabp4 Dhrs11 Xpo7 Mpp1 Hspa8 Otud4 Sln Eef1b2 Trap1
